Set: LJP005 HA1E 24H-mitoxantrone-10
Species: Homo sapiens
Database: Enrichr library LINCS L1000 Chem Pert
Set type: genes differentially expressed after treatment with a drug or compound
Resource: https://clue.io/

Up-regulated or higher (78):
- A2M (alpha-2-macroglobulin)
- ABCA1 (ATP binding cassette subfamily A member 1)
- ABCG1 (ATP binding cassette subfamily G member 1)
- ADGRF5 (adhesion G protein-coupled receptor F5)
- ADK (adenosine kinase)
- ALDH5A1 (aldehyde dehydrogenase 5 family member A1)
- APOC2 (apolipoprotein C2)
- ASPN (asporin)
- BCL11A (BCL11 transcription factor A)
- C4BPA (complement component 4 binding protein alpha)
- CAV2 (caveolin 2)
- CCND3 (cyclin D3)
- CD302 (CD302 molecule)
- CD44 (CD44 molecule (IN blood group))
- CD74 (CD74 molecule)
- CD9 (CD9 molecule)
- CDH1 (cadherin 1)
- CDH11 (cadherin 11)
- CERS2 (ceramide synthase 2)
- CERS6 (ceramide synthase 6)
- CHODL (chondrolectin)
- CHST1 (carbohydrate sulfotransferase 1)
- CLEC11A (C-type lectin domain containing 11A)
- COL1A2 (collagen type I alpha 2 chain)
- COL3A1 (collagen type III alpha 1 chain)
- CXADR (CXADR cell adhesion molecule)
- CXCR4 (C-X-C motif chemokine receptor 4)
- CYP2A6 (cytochrome P450 family 2 subfamily A member 6)
- CYP2B7P (cytochrome P450 family 2 subfamily B member 7, pseudogene)
- DNAJC12 (DnaJ heat shock protein family (Hsp40) member C12)
- EPHX1 (epoxide hydrolase 1)
- FBP1 (fructose-bisphosphatase 1)
- FST (follistatin)
- GPM6A (glycoprotein M6A)
- GPR37 (G protein-coupled receptor 37)
- HLA-DPA1 (major histocompatibility complex, class II, DP alpha 1)
- HLA-DRA (major histocompatibility complex, class II, DR alpha)
- HSD17B6 (hydroxysteroid 17-beta dehydrogenase 6)
- INSR (insulin receptor)
- JADE2 (jade family PHD finger 2)
- LAMP3 (lysosome associated membrane protein 3)
- LTA4H (leukotriene A4 hydrolase)
- MEF2C (myocyte enhancer factor 2C)
- MMP12 (matrix metallopeptidase 12)
- MMP9 (matrix metallopeptidase 9)
- MXRA5 (matrix remodeling associated 5)
- NEBL (nebulette)
- NOTCH3 (notch receptor 3)
- PCDH17 (protocadherin 17)
- PLS3 (plastin 3)
- PLVAP (plasmalemma vesicle associated protein)
- POSTN (periostin)
- PPFIBP1 (PPFIB scaffold protein 1)
- PPT1 (palmitoyl-protein thioesterase 1)
- PRG2 (proteoglycan 2, pro eosinophil major basic protein)
- PRKAR2B (protein kinase cAMP-dependent type II regulatory subunit beta)
- REEP5 (receptor accessory protein 5)
- RGCC (regulator of cell cycle)
- RGS10 (regulator of G protein signaling 10)
- ROBO1 (roundabout guidance receptor 1)
- RUBCNL (rubicon like autophagy enhancer)
- SERPINF1 (serpin family F member 1)
- SERPING1 (serpin family G member 1)
- SFTPC (surfactant protein C)
- SLIT2 (slit guidance ligand 2)
- STC1 (stanniocalcin 1)
- SULF1 (sulfatase 1)
- THY1 (Thy-1 cell surface antigen)
- TIMP3 (TIMP metallopeptidase inhibitor 3)
- TMEM231 (transmembrane protein 231)
- TNNT1 (troponin T1, slow skeletal type)
- TSPAN13 (tetraspanin 13)
- TUSC3 (tumor suppressor candidate 3)
- TYROBP (transmembrane immune signaling adaptor TYROBP)
- UCP2 (uncoupling protein 2)
- VAV3 (vav guanine nucleotide exchange factor 3)
- VEGFA (vascular endothelial growth factor A)
- VSNL1 (visinin like 1)

Down-regulated or lower (98):
- ADAMTS1 (ADAM metallopeptidase with thrombospondin type 1 motif 1)
- ADM (adrenomedullin)
- AKAP12 (A-kinase anchoring protein 12)
- ALDH1A1 (aldehyde dehydrogenase 1 family member A1)
- ALDH3A1 (aldehyde dehydrogenase 3 family member A1)
- AMD1 (adenosylmethionine decarboxylase 1)
- APOBEC3B (apolipoprotein B mRNA editing enzyme catalytic subunit 3B)
- ATP1B1 (ATPase Na+/K+ transporting subunit beta 1)
- BASP1 (brain abundant membrane attached signal protein 1)
- CA12 (carbonic anhydrase 12)
- CASP3 (caspase 3)
- CBX1 (chromobox 1)
- CCL2 (C-C motif chemokine ligand 2)
- CCNA2 (cyclin A2)
- CCNE2 (cyclin E2)
- CCNG2 (cyclin G2)
- CD24 (CD24 molecule)
- CD58 (CD58 molecule)
- CDC25A (cell division cycle 25A)
- CDK7 (cyclin dependent kinase 7)
- CDKN1B (cyclin dependent kinase inhibitor 1B)
- CLTA (clathrin light chain A)
- CSRP1 (cysteine and glycine rich protein 1)
- CYP1B1 (cytochrome P450 family 1 subfamily B member 1)
- DAPK1 (death associated protein kinase 1)
- DCLK1 (doublecortin like kinase 1)
- DKK1 (dickkopf Wnt signaling pathway inhibitor 1)
- DLGAP5 (DLG associated protein 5)
- DNAJA1 (DnaJ heat shock protein family (Hsp40) member A1)
- DNAJB1 (DnaJ heat shock protein family (Hsp40) member B1)
- DUSP2 (dual specificity phosphatase 2)
- DUSP5 (dual specificity phosphatase 5)
- FAM30A (family with sequence similarity 30 member A)
- FOSL1 (FOS like 1, AP-1 transcription factor subunit)
- FOXJ3 (forkhead box J3)
- GCH1 (GTP cyclohydrolase 1)
- GDF15 (growth differentiation factor 15)
- GOLGA8A (golgin A8 family member A)
- GSPT2 (G1 to S phase transition 2)
- HMGCS1 (3-hydroxy-3-methylglutaryl-CoA synthase 1)
- HMOX1 (heme oxygenase 1)
- HNRNPD (heterogeneous nuclear ribonucleoprotein D)
- HOXA10 (homeobox A10)
- HOXA5 (homeobox A5)
- HSPA8 (heat shock protein family A (Hsp70) member 8)
- ID2 (inhibitor of DNA binding 2)
- IDI1 (isopentenyl-diphosphate delta isomerase 1)
- IER3 (immediate early response 3)
- JMJD6 (jumonji domain containing 6, arginine demethylase and lysine hydroxylase)
- KIF20A (kinesin family member 20A)
- KIF2C (kinesin family member 2C)
- KRT7 (keratin 7)
- LOC100506168
- LOC100506653
- LPIN1 (lipin 1)
- MARCKS (myristoylated alanine rich protein kinase C substrate)
- MARCKSL1 (MARCKS like 1)
- MCM10 (minichromosome maintenance 10 replication initiation factor)
- MELK (maternal embryonic leucine zipper kinase)
- MSMO1 (methylsterol monooxygenase 1)
- MYC (MYC proto-oncogene, bHLH transcription factor)
- NFIL3 (nuclear factor, interleukin 3 regulated)
- NFKBIA (NFKB inhibitor alpha)
- NNMT (nicotinamide N-methyltransferase)
- NOP56 (NOP56 ribonucleoprotein)
- NUP62 (nucleoporin 62)
- NUP85 (nucleoporin 85)
- NUP98 (nucleoporin 98 and 96 precursor)
- PCNA (proliferating cell nuclear antigen)
- PDZK1IP1 (PDZK1 interacting protein 1)
- PFKP (phosphofructokinase, platelet)
- PLAAT3 (phospholipase A and acyltransferase 3)
- PLK2 (polo like kinase 2)
- PRP4K (pre-mRNA processing factor kinase PRP4K)
- RACK1 (receptor for activated C kinase 1)
- RARRES1 (retinoic acid receptor responder 1)
- RHOB (ras homolog family member B)
- RNMT (RNA guanine-7 methyltransferase)
- RPL36AL (ribosomal protein L36a like)
- SFN (stratifin)
- SFRP1 (secreted frizzled related protein 1)
- SGK1 (serum/glucocorticoid regulated kinase 1)
- SMAD3 (SMAD family member 3)
- SMAD7 (SMAD family member 7)
- SRC (SRC proto-oncogene, non-receptor tyrosine kinase)
- SRGN (serglycin)
- SUV39H1 (SUV39H1 histone lysine methyltransferase)
- TCN1 (transcobalamin 1)
- TFF1 (trefoil factor 1)
- TIMM9 (translocase of inner mitochondrial membrane 9)
- TIPARP (TCDD inducible poly(ADP-ribose) polymerase)
- TLE1 (TLE family member 1, transcriptional corepressor)
- TM4SF1 (transmembrane 4 L six family member 1)
- TNFAIP2 (TNF alpha induced protein 2)
- TNFAIP3 (TNF alpha induced protein 3)
- TNFRSF11B (TNF receptor superfamily member 11b)
- WEE1 (WEE1 G2 checkpoint kinase)
- YWHAE (tyrosine 3-monooxygenase/tryptophan 5-monooxygenase activation protein epsilon)
